# LJP006 HME1 24H-alvocidib-0.12

Organism: Homo sapiens
Source: Enrichr library LINCS L1000 Chem Pert
Set type: genes differentially expressed after treatment with a drug or compound
Resource: https://clue.io/

Up-regulated or higher (151):
BSG, TPP1, IFIT1, ITPR1, VAT1, BSCL2, RAMP1, SCG5, CTTN, GPR183, BIRC2, PTCH1, SHANK2, AAMDC, SCNN1A, ITFG1, AMFR, IER3, RNASET2, GRN, CD84, GPNMB, RBP1, SLC7A8, CD4,
SOX17, CALB1, CCL8, CADM1, CXCL8, CLDN3, COL1A1, TPD52, P4HTM, SNX10, MMP1, IFI6, OVGP1, GUSBP3, MMP9, LRRC17, HMGN5, ALDOC, PLBD1, LEF1, LTBP1, SLC16A6, ISG15, TALDO1, RPL31,
EPHX1, LDHB, PGGHG, CCL20, RAB11FIP1, CTSC, SFRP4, ACKR3, ZNF91, CTSB, HSPB6, NR4A3, MAGEA6, CYB561, LEFTY1, EPHB2, IGFBP3, CTSZ, FOSB, SLC39A6, KLF10, MXI1, NR4A1, AQP1, PCBP2,
HMOX1, ECM1, PSAP, TMOD1, BCHE, COL6A1, ANO1, GUCY1A1, NDRG1, EIF5A, GGH, EGR3, RABGAP1L, SCGB2A1, SYBU, TUSC3, AP3S1, EGR1, BHLHE40, XIST, GSTM3, NR4A2, ME1, ID3, TYROBP,
SEL1L3, HBE1, IFITM1, MAGEA3, BTG2, PPT1, CD48, ATF3, SERPINF1, ZNF264, AOC1, RSAD2, SERINC5, GPM6A, CREG1, RGS5, ESR1, GM2A, MLLT11, MAOA, RTN3, NGRN, IDS, KCNAB2, ALDH2,
PLD3, PTPRD, ADD3, AQP9, SORD, VTCN1, STC1, SERPINA5, CYP26A1, PSENEN, CKB, SELL, EXPH5, CLEC7A, CLU, GUK1, SORL1, PTN, ALDH5A1, LTB, GADD45B, PRKAR2B, TSPAN7, FAM162A, ADA2,
ZNF589

Down-regulated or lower (99):
FABP7 NUSAP1 EAPP ASS1 MTUS1 IGFBP4 SERPINB5 KRT15 CEACAM6 NUP62 EIF5A TRAPPC3 TRIM29 UBE2C KLHL9 WSB1 ATMIN RASA1 PPP3CA MYBPC1 NNMT CDC20 PNP SNRPB TIMM9
PXDN FMO5 TLE1 TLCD3A PCM1 CA2 TPX2 FZD7 PDGFA DNAJC9 S100A8 TSPYL5 SYNE3 EZH2 HPGD UBE2S MRPS12 TUBA4A TXLNA RPS11 ZDHHC6 DUSP6 MAT2A H2AX S100P
NFIB TOP2A SYNCRIP DKK1 RPS4Y1 CNOT7 TACC2 GABRP SLC6A14 MELK PSD3 CDCA8 TGFBR2 ETV5 SAP30 GPX2 LBR ADGRG2 KLK5 CCNA2 TCN1 CKS2 PCNA GRWD1 KRT7
DDIT4 AGTR1 PLK1 GAS1 KRT81 LTF USP1 DNAJB1 S100A9 HSPA8 PMP22 IDI1 BUB3 AHNAK2 MAPKAPK2 EPS8 POSTN PTX3 CDCA4 CCNB2 MKI67 TRAM2 MKNK2 KRT14
